# Mitoxantrone (dihydrochloride)_NCI-H2122

Organism: Homo sapiens
Source: Harmonizome dataset Tahoe Therapeutics Tahoe 100M Perturbation Atlas
Set type: drug perturbation
Association: gene-drug perturbation associations by differential expression of gene following drug perturbation
Measurement: gene expression by RNA-seq

Mitoxantrone (dihydrochloride) perturbation in NCI-H2122 cell line (Tahoe Therapeutics)

Increased expression (100):
MYO1E, PDE4D, SMOC1, GRAMD1B, SAMD4A, ITGB1, PTPRM, EFNA5, GRB10, THSD4, ATP2C2, EXT1, MYOF, DSCAM, PDE10A, ITGA2, TRIO, CTNNA1, LMO7, SMAD2, DOCK5, BCAR3, RALGAPA2, KYNU, FAM107B,
ERRFI1, VMP1, PM20D1, NFE2L2, BACE2, HUWE1, USP15, SMYD3, TXNRD1, IMMP2L, PITPNC1, FHIT, LAMB3, SLC7A2, RAD51B, AGAP1, NABP1, INTS6, MYH9, DOCK4, MAP2K1, SIK3, ELOF1, AEBP2, ARHGAP26,
BRIP1, PPARD, MAML3, LIMCH1, TM9SF3, VCL, DCBLD2, NAMPT, TSC22D2, HPCAL1, DOCK1, SVIL, RCOR1, SRGAP1, SLC38A2, PDE3A, ERC1, CLMP, CTNND1, SAMD12, CUX1, PARD3, HMGA2, STAT1, HNRNPA2B1,
OSMR, SLC7A11, CTBP2, FMNL2, TUSC3, CLTC, TRAPPC9, CATSPERB, USP34, NPAS2, EHBP1, ANXA1, SPTBN1, DTNA, DENND1A, SBF2, FUS, CSGALNACT1, RAB7A, SEPTIN10, SUPT3H, BCL2L1, PPP1R9A, RNF213, G3BP1

Decreased expression (100):
- IFIH1 (interferon induced with helicase C domain 1)
- FN1 (fibronectin 1)
- ZC3HAV1 (zinc finger CCCH-type containing, antiviral 1)
- GAPDH (glyceraldehyde-3-phosphate dehydrogenase)
- NDRG1 (N-myc downstream regulated 1)
- KRT17 (keratin 17)
- HSPA5 (heat shock protein family A (Hsp70) member 5)
- TMSB10 (thymosin beta 10)
- SMURF1 (SMAD specific E3 ubiquitin protein ligase 1)
- MGAT5 (alpha-1,6-mannosylglycoprotein 6-beta-N-acetylglucosaminyltransferase)
- ERO1A (endoplasmic reticulum oxidoreductase 1 alpha)
- PABPC1 (poly(A) binding protein cytoplasmic 1)
- TMEM165 (transmembrane protein 165)
- ATOSA (atos homolog A)
- FTH1 (ferritin heavy chain 1)
- B2M (beta-2-microglobulin)
- TRA2A (transformer 2 alpha homolog)
- EIF1 (eukaryotic translation initiation factor 1)
- FNIP1 (folliculin interacting protein 1)
- STC1 (stanniocalcin 1)
- BTG1 (BTG anti-proliferation factor 1)
- ARHGAP5 (Rho GTPase activating protein 5)
- SLMAP (sarcolemma associated protein)
- S100A11 (S100 calcium binding protein A11)
- TAX1BP1 (Tax1 binding protein 1)
- P4HA1 (prolyl 4-hydroxylase subunit alpha 1)
- MMAB (metabolism of cobalamin associated B)
- CD55 (CD55 molecule (Cromer blood group))
- UBE2R2 (ubiquitin conjugating enzyme E2 R2)
- KLHL24 (kelch like family member 24)
- RSAD2 (radical S-adenosyl methionine domain containing 2)
- COPA (coat protein complex I subunit alpha)
- PPFIBP1 (PPFIB scaffold protein 1)
- TNIP1 (TNFAIP3 interacting protein 1)
- RPL37 (ribosomal protein L37)
- MXD1 (MAX dimerization protein 1)
- ROCK2 (Rho associated coiled-coil containing protein kinase 2)
- RPS6 (ribosomal protein S6)
- ESYT2 (extended synaptotagmin 2)
- EZR (ezrin)
- PKM (pyruvate kinase M1/2)
- RPL31 (ribosomal protein L31)
- INHBA (inhibin subunit beta A)
- BNIP3L (BCL2 interacting protein 3 like)
- ANXA2 (annexin A2)
- FLNB (filamin B)
- SLC5A3 (solute carrier family 5 member 3)
- GPCPD1 (glycerophosphocholine phosphodiesterase 1)
- RBMS3 (RNA binding motif single stranded interacting protein 3)
- SQSTM1 (sequestosome 1)
- SLC2A1 (solute carrier family 2 member 1)
- SOX4 (SRY-box transcription factor 4)
- NBAS (NBAS subunit of NRZ tethering complex)
- MUC16 (mucin 16, cell surface associated)
- TPM4 (tropomyosin 4)
- FARP1 (FERM, ARH/RhoGEF and pleckstrin domain protein 1)
- GBE1 (1,4-alpha-glucan branching enzyme 1)
- RPL15 (ribosomal protein L15)
- GNAS (GNAS complex locus)
- TTC3 (tetratricopeptide repeat domain 3)
- RPL9 (ribosomal protein L9)
- KPNB1 (karyopherin subunit beta 1)
- ANKRD17 (ankyrin repeat domain 17)
- MROH1 (maestro heat like repeat family member 1)
- QKI (QKI, KH domain containing RNA binding)
- NCOR2 (nuclear receptor corepressor 2)
- JUP (junction plakoglobin)
- MORC3 (MORC family CW-type zinc finger 3)
- APBB2 (amyloid beta precursor protein binding family B member 2)
- GOLGA4 (golgin A4)
- CEMIP2 (cell migration inducing hyaluronidase 2)
- ITGA5 (integrin subunit alpha 5)
- SF3B1 (splicing factor 3b subunit 1)
- CDK13 (cyclin dependent kinase 13)
- DENND2C (DENN domain containing 2C)
- MAP4K4 (mitogen-activated protein kinase kinase kinase kinase 4)
- WSB1 (WD repeat and SOCS box containing 1)
- PRRC2C (proline rich coiled-coil 2C)
- WDFY3 (WD repeat and FYVE domain containing 3)
- MEF2A (myocyte enhancer factor 2A)
- PDIA3 (protein disulfide isomerase family A member 3)
- FBXL2 (F-box and leucine rich repeat protein 2)
- IFIT3 (interferon induced protein with tetratricopeptide repeats 3)
- REV3L (REV3 like, DNA directed polymerase zeta catalytic subunit)
- P4HB (prolyl 4-hydroxylase subunit beta)
- XPR1 (xenotropic and polytropic retrovirus receptor 1)
- RND3 (Rho family GTPase 3)
- ANKHD1 (ankyrin repeat and KH domain containing 1)
- ARID4B (AT-rich interaction domain 4B)
- ARPC2 (actin related protein 2/3 complex subunit 2)
- ABCG1 (ATP binding cassette subfamily G member 1)
- KIF13B (kinesin family member 13B)
- ARHGEF4 (Rho guanine nucleotide exchange factor 4)
- GLG1 (golgi glycoprotein 1)
- LTN1 (listerin E3 ubiquitin protein ligase 1)
- RBCK1 (RANBP2-type and C3HC4-type zinc finger containing 1)
- HERC4 (HECT and RLD domain containing E3 ubiquitin protein ligase 4)
- MYO9A (myosin IXA)
- AKAP13 (A-kinase anchoring protein 13)
- CHORDC1 (cysteine and histidine rich domain containing 1)
